# MET_knockout_263_GSE8747

Organism: Homo sapiens
Source: Harmonizome dataset GEO Signatures of Differentially Expressed Genes for Kinase Perturbations
Set type: kinase perturbation
Association: gene-kinase associations by differential expression of gene following perturbation of kinase
Measurement: gene expression by microarray

Increased expression (300):
PEX6, L3MBTL2, MMP2, DCPH1, RFESD, ERCC2, PMM2, TMEM273, SIAE, RFX1, KCNA7, SLAIN1, GNA12, LMCD1, KIF2B, LAMA5, HOXD3, TOM1, SH3BP5L, NECTIN4, SLC67A1, CCDC9B, ACOD1, SSNA1, PICK1,
NXPH4, SORBS1, ANKRD52, SBNO2, FOXRED1, PSMD9, MKRN1, ATG7, KY, ERGIC1, NUB1, AGT, GSS, USF2, TSGA10, TEX261, SCN11A, PGCKA1, EHD3, IL27, NECTIN1, CDX1, PEX16, TPRKB, GTF2IRD1,
MPPE1, RFC2, GJB2, PCSK6, GAB2, ARNT, PLEKHA7, UBE2Q1, MYH10, IGFALS, SMYD2, DCBLD1, ZFP36L2, HEMK2, SNF8, MCAT, EVPL, RBM10, FTSJ1, SFXN3, IL15RA, RAB24, ARK2N, SH2B1, SEC22A,
AGPAT3, TMED1, SMTN, RNASEH2A, ELOVL1, NAT9, UNC13A, ANAPC1, DNAJC2, OPCML, CLMB, RAE1, APOBEC2, TRABD, NSUN5, TFPT, CNNM2, STAT6, TFIP11, CCDC25, FUT7, TGM1, ORMDL3, CREB3L3, RCOR2,
IGFBP3, ZNF717, CAMK2B, PPP1R9A, CAMSAP1, FADS6, RNF216, FGF4, ADRA2A, MRPS10, PXN, CAND1, PISD, PWWP2B, APEH, SMARCB1, SEC31A, FIMP1, CD2BP2, CDC20, PEX5, CDK10, SRF, CPAP, LSM2,
CNNM3, UPF1, KIF1C, NNAT, RAB1B, PDCD5, FGF1, RAB30, RAB9B, CUEDC2, EHD1, ARPC4, LMTK1, ANXA11, MED30, ZNF169, COMMD5, BSDC1, CACNB2, DRC4, PPARGC1A, PPL, CAV3, FN3K, NIF3L1,
PDE4A, RNF19B, WDR4, CCDC59, SGTA, OMP, KRT78, BRI3BP, DGKQ, NWD1, CBR1, ABHD4, FBXL14, TTC7A, RXRB, PGLS, SCML4, SMPD1, BBS4, FSCN1, C11orf86, SENP2, PADI1, TBKBP1, PPP4C,
MRPL4, WDR5, MTX1, BCS1L, SPATS1, LDHD, CCDC70, MRPL46, GPR146, ZNHIT2, XPNPEP1, GNA11, MFAP3, PSAP, SIT1, ZFYVE9, MYEF2, PFKL, POLR2H, KCNJ1, RAB26, TRIM17, TSPO, ZDHHC5, ZFP64,
NANP, PXMP4, MRPS34, AXIN1, FGF19, PTPN14, ALK, OR13F1, STK32A, POU3F2, TMC7, TAPBPL, WIPI2, KCTD13, TMEM94, NPHP1, MED16, HSPA12B, ST8SIA2, EGR2, SLC27A6, FNTB, YEATS4, NR4A3, MMP11,
RBPMS2, TUFM, CCR7, HDAC6, GALNS, FKBP1B, BCL2L1, ST3GAL4, PBX2, ZNF236, GLIS3, SND1, TNRC6B, SLC6A13, NR1H3, PCTP, CHCHD7, MAP3K10, STEAP1, NUBPL, DDX19B, MST1, HNRNPL, GPR22, KLHL22,
C11orf24, SCHIP1, TACC1, NUDT8, PLP1, CST9L, DHRS7C, FADS2, PDGFA, KLHDC3, MAP2K5, MAGEB5, MAP3K14, ATCAY, TOMM70, ZNF324, PGGHG, DHRS7, KLHDC4, IARS1, OR52K2, WDR55, AUP1, IRF3, METTL2A,
EPB41L5, ALOX12B, ARMH4, SLC26A4, ALDH16A1, SLC22A4, CD37, PLPP3, EI24, STIM1, MPV17, OCLN, NR1I3, PDCD4, C11orf68, JMJD4, PDE6B, DNAJC17, ATP6V0D1, GNB4, H1-10, TCN2, CCDC6, KCNA2, HMGA1

Decreased expression (300):
LMBRD2, PON3, SRGAP3, MAP2K1, ADSS2, SPIRE2, TIAL1, MIS12, KNTC1, GOLIM4, MYOT, FMR1, TM9SF3, OR5I1, EPB41L2, KRT72, ABCA2, USP9X, NBN, WWTR1, PRX, ATAD1, ZNF473, CD164, PARVB,
MTIF2, ASAH1, BPNT2, TMEM123, RBMS2, RSL1D1, RASA1, LAPTM4A, RNF111, MEGF9, CLK1, AP4B1, GIMAP6, OR8B4, GEMIN6, C5orf24, CDH18, MAP4K5, NACA, ENTPD6, MARK2, EIF4A3, SCN4A, PECAM1, WDR59,
GFM2, INTS6, CNOT2, GNG12, MIER2, BTAF1, TMEM41B, OLFM3, CASK, MTUS1, LAS1L, HAND1, INTS8, CBX3, TMEM45B, ELK4, ARHGAP5, PRKN, TSC22D2, SH3KBP1, GFRA4, NIPBL, OR2A5, BMPR1A, POLR2K,
SOX4, CHST2, METAP2, SERBP1, LRRFIP1, CHMP5, SMARCA5, CIITA, MAPKAP1, DPP4, NUP88, SCOC, CPEB2, SESN1, COLEC12, OIT3, F13B, ATP2A2, NMI, ZNF653, TNRC6A, SLC22A1, CLOCK, LARP4, KLF12,
CNOT6, ARR3, ZNF274, PPP2CB, NAT1, LSP1, RNF138, CREBBP, TGFBR1, NT5C3A, PSMF1, DRAP1, PITRM1, MED6, ATP6V1E1, RORA, MAPK1, SLC16A10, RAD21, TOP1, SYNCRIP, RALA, TIMM23, PROP1, UCHL5,
SPAST, PTPN2, ATXN7, EPB41L1, RASGRP2, TESK2, PPP6C, SPIN1, STXBP3, GALNT1, ADCK2, SNRPN, GTPBP1, ZNF618, ITM2B, COL6A1, CDK5R2, RBM45, TPP2, FBXL4, MMUT, HSPA14, MRPL35, SACM1L, DYNLT3,
TATDN1, PLCH2, TEX44, CRYZL1, KLF11, ACSM3, EXOC6, ATP11C, ZFP36L1, ASB12, SEBOX, DSG1, STAB2, MAP3K3, ENG, IL17F, BACE2, KLF4, RPL6, LATS1, SBDS, SGPP1, GHSR, POLR1F, ZNF704,
ANXA5, NUCLEOLIN, PALS1, POLR3K, TMEM154, COMTD1, PPM1M, PPP1CB, CCNH, FANCE, FBXW2, ZC3H7A, PPP4R3B, ZNF454, PTHLH, ADRB1, UQCRFS1, CAPZA2, COX18, NECTIN3, CA8, WAC, STAT4, SNX13, PNPLA8,
AHCYL1, BANP, GNPAT, NKG7, ACBD3, C8B, RBM6, OPA1, COPB1, CGN, IDH1, ZBTB40, ZSWIM3, SMG7, NPM1, OCIAD1, GABRG1, ZC3H7B, HTRA3, PIGQ, ZNF326, SIRT2, CAPZA1, HIPK1, NFE2L2,
KCNE3, PPP2R5E, TMEM161A, FERRY3, CUL1, SMC2, KCNN3, ADIPOR2, CSE1L, ARHGEF15, DLAT, DEK, OR4D10, PAF1, HBS1L, SEC11A, DAPL1, LRRC26, RSU1, VPS39, NCK1, GJA3, GNPTG, PUM2, TBCCD1,
IKBKG, CORIN, CHORDC1, NXT2, CCT2, LZTR1, SUMO1, BGN, DEGS2, DHX15, GPBP1, TMCO1, HYAL3, HNF4A, MEMO1, GTF2I, CITED1, FAHD2B, POGZ, STRN3, WDR24, THAP11, VCAM1, PIK3R5, SLK,
ATP5PF, CLIC4, TCEA1, TOR1AIP2, MRPS11, RAF1, ELOC, PRMT3, EFEMP1, NR1H2, RAP1GAP, DAB2, SNX5, COMMD7, RAN, IGFBP7, OAS3, OTX1, TSPYL2, RABEP1, TM2D3, PEBP1, NARS1, RHEBL1, HSP90AA1

Study: GSE8747
Link: http://www.ncbi.nlm.nih.gov/geo/query/acc.cgi?acc=GSE8747
